Gene set: CPC010 A549 24H-BRD-K92317137-10.0
Species: Homo sapiens
Database: Enrichr library LINCS L1000 Chem Pert
Set type: genes differentially expressed after treatment with a drug or compound
Resource: https://clue.io/

Up-regulated or higher (99):
AAK1 ABCA2 ABCA4 ACTG1 AKR1B1 AKR1C2 ANP32A APC2 APOE ARHGEF10 ARHGEF3 ARID4A ATAD2 ATP11A ATP5F1D BAP1 BCR BIRC2 BRD3OS CA4 CACNG4 CACNG5 CASC3 CAV1 CCDC25
CCHCR1 CCKBR CCND1 CCR9 CDC14A CDC25B CDH15 CEACAM5 CEP83 CETN1 CHMP1B CLDN7 CLEC16A CLEC4A CLEC4M CMC2 CNPY2 COL1A1 DCTD DENND1C DERA DHRS12 DICER1 DNMT3L DNTTIP2
DPP3 DTNA DYNC2LI1 EDNRB EIF4B ERAL1 EZH2 FLJ42627 FN1 FSTL3 GABRB3 GAPDH GHR GNB2 GPR22 GRN GTF2H3 GUCY1B1 HDAC6 HEMK1 HNF4G HOXA2 HSD17B11 HTR5A ITGAV
JPT2 KIF5C KLF3-AS1 ME2 MPC2 MPIG6B NIPSNAP1 NKAPD1 PAGR1 PKP3 PSMB8 PTK2B RAD51C RAP1GAP SH3BP5 SIRT3 SLC5A6 STIMATE STX1A TATDN2 TLCD3A TRIM13 ZC3H7B ZNF83

Down-regulated or lower (108):
IDH3G, NR0B1, NPR2, CSGALNACT2, CRB1, CNIH1, COX7A2, OGFOD3, GFI1B, ALPK1, GNG5, FUBP1, ARSD, CDC16, DAXX, LOC100170939, KCND3, CD8B, NR4A3, GABRR2, CROCCP3, RPAP1, FANCA, GABRG2, ECPAS,
CPNE6, ANKRD12, PRAMEF11, ATP9A, CALM3, COPZ1, COCH, ARHGDIB, BTN3A1, C14orf93, STAT5B, NRIP3, GNB1, IPO9, DEGS1, LHCGR, ACAA1, GORASP2, ASCL1, PGM1, ABCE1, HESX1, AJAP1, AKTIP, DLX4,
REEP4, TCF12, PIGB, POP4, DSP, ADAMTS7, FAN1, C2CD2, CD81, PTK2, EP300, MYL9, IL16, ANKHD1, ACAA2, ETF1, LSR, ATP6V0C, ELK4, CCL18, NOC2L, OXCT1, DAG1, LYST, KIFBP,
CHRNA4, AMH, PATJ, CAPNS1, ATP6V1D, XBP1, CLN3, COPS8, GABBR1, ARAP2, APAF1, APPBP2, ANK2, CHD3, HFE, ANKRD34C, ARMH3, CACNG1, GPRASP3, ELAVL4, HAUS7, CD84, DPF2, CAMLG, PIGH,
BCAR3, PRAMEF12, CASKIN2, BLOC1S1, IL1R1, PRLH, ASB1, TAFAZZIN
